CPC012 MCF7 6H-BRD-K62169556-10.0
Homo sapiens, Enrichr library LINCS L1000 Chem Pert

Set type: genes differentially expressed after treatment with a drug or compound
Resource: https://clue.io/

Up-regulated or higher (39):
ABCA4, ADCY2, BMP10, BTF3P11, C11orf71, C1orf35, C5, CACYBP, CCL25, CEP76, DEFB1, ENTREP3, EPOR, GRID2, GRIK1, POLR1HASP, POU5F1P4, PRCP, SMNDC1, SNCA, TRIM13, ZNF783, ZNF787, ZNF79, ZNF839,
ZNF84, ZNF93, ZNHIT1, ZNHIT2, ZNHIT3, ZNHIT6, ZNRF4, ZP2, ZPBP, ZRSR2, ZSCAN12, ZSCAN16, ZYX, ZZEF1

Down-regulated or lower (9):
- NUDT21 (nudix hydrolase 21)
- BSPRY (B-box and SPRY domain containing)
- MAPKBP1 (mitogen-activated protein kinase binding protein 1)
- B3GALT1 (beta-1,3-galactosyltransferase 1)
- CPNE6 (copine 6)
- DHFR (dihydrofolate reductase)
- ATRX (ATRX chromatin remodeler)
- CCL17 (C-C motif chemokine ligand 17)
- IDUA (alpha-L-iduronidase)
